Gene list: LJP006 HT29 24H-AZD-5438-3.33
Species: Homo sapiens
Database: Enrichr library LINCS L1000 Chem Pert
Set type: genes differentially expressed after treatment with a drug or compound
Resource: https://clue.io/

Up-regulated or higher (98):
ABCA1, ACKR3, ADAMDEC1, AHCY, AIM2, AKR1B1, AREG, ARL4C, BAG3, BHLHE40, BLMH, BMP2, BTG3, CCND1, CD24, CD58, CDCP1, CDK5R1, CDKN1A, CHST15, CLU, COL3A1, CSTB, CXCL10, CXCL11,
CXCL13, CXCL14, CXCR4, EDNRA, EMP3, F3, FOLR1, FOSL1, FXYD6, GAL, GEM, GPRC5A, GUCY1A1, HEBP1, HLA-DQA1, HLA-DQB1, HNRNPD, HSPA6, HSPB8, HSPH1, IDO1, IER5, IFRD2, IL15RA, ISG20,
KCNK1, KRT81, L1CAM, LAMA3, MAB21L2, MAFB, MALL, MREG, MTCL1, MXRA5, NELL2, NPC1, NPDC1, NPL, NRCAM, OLFML2A, PALLD, PCDH17, PDXK, PELO, PFKP, PI3, PMP22, PRSS3, RAMP1,
RARRES2, RBP1, RXYLT1, SCARB1, SERPING1, SLC20A1, SLC39A8, SNAI2, SOWAHC, SPATS2L, SRM, SRP72, SST, TGM2, TKT, TNFRSF10B, TPD52, TRAF3IP2, TSC22D1, TSPAN4, VCAM1, VIM, ZBED2

Down-regulated or lower (110):
- ADIPOQ (adiponectin, C1Q and collagen domain containing)
- ANP32E (acidic nuclear phosphoprotein 32 family member E)
- APLP2 (amyloid beta precursor like protein 2)
- APOD (apolipoprotein D)
- AQP3 (aquaporin 3 (Gill blood group))
- ASPM (assembly factor for spindle microtubules)
- ATF1 (activating transcription factor 1)
- AZGP1 (alpha-2-glycoprotein 1, zinc-binding)
- BRD8 (bromodomain containing 8)
- BTG2 (BTG anti-proliferation factor 2)
- C2CD5 (C2 calcium dependent domain containing 5)
- CASC3 (CASC3 exon junction complex subunit)
- CCN2 (cellular communication network factor 2)
- CCNB2 (cyclin B2)
- CD164 (CD164 molecule)
- CEACAM5 (CEA cell adhesion molecule 5)
- CEBPA (CCAAT enhancer binding protein alpha)
- CHMP4A (charged multivesicular body protein 4A)
- CITED2 (Cbp/p300 interacting transactivator with ED-rich tail 2)
- CRYBG1 (crystallin beta-gamma domain containing 1)
- CSRP1 (cysteine and glycine rich protein 1)
- CYBA (cytochrome b-245 alpha chain)
- DLGAP5 (DLG associated protein 5)
- DLK1 (delta like non-canonical Notch ligand 1)
- DUSP6 (dual specificity phosphatase 6)
- ENPP4 (ectonucleotide pyrophosphatase/phosphodiesterase 4)
- EPS8 (EGFR pathway substrate 8, signaling adaptor)
- ERBB2 (erb-b2 receptor tyrosine kinase 2)
- ERBB3 (erb-b2 receptor tyrosine kinase 3)
- FAXDC2 (fatty acid hydroxylase domain containing 2)
- FOXO4 (forkhead box O4)
- FZD7 (frizzled class receptor 7)
- GATA2 (GATA binding protein 2)
- GLRX (glutaredoxin)
- GPX3 (glutathione peroxidase 3)
- GRAMD1C (GRAM domain containing 1C)
- GRAMD2B (GRAM domain containing 2B)
- GTPBP8 (GTP binding protein 8)
- H1-0 (H1.0 linker histone)
- H4C3 (H4 clustered histone 3)
- HDAC6 (histone deacetylase 6)
- HMGB3 (high mobility group box 3)
- HMGN3 (high mobility group nucleosomal binding domain 3)
- HMMR (hyaluronan mediated motility receptor)
- HOXA10 (homeobox A10)
- HOXA5 (homeobox A5)
- HOXC6 (homeobox C6)
- HSD17B11 (hydroxysteroid 17-beta dehydrogenase 11)
- HSPB1 (heat shock protein family B (small) member 1)
- ID4 (inhibitor of DNA binding 4)
- JADE2 (jade family PHD finger 2)
- KDM3A (lysine demethylase 3A)
- KIF20A (kinesin family member 20A)
- KRT15 (keratin 15)
- LOXL1 (lysyl oxidase like 1)
- LRP10 (LDL receptor related protein 10)
- LTF (lactotransferrin)
- LYZ (lysozyme)
- MAGED1 (MAGE family member D1)
- MAGED2 (MAGE family member D2)
- MDK (midkine)
- MS4A3 (membrane spanning 4-domains A3)
- MTSS1 (MTSS I-BAR domain containing 1)
- NDC80 (NDC80 kinetochore complex component)
- NEK2 (NIMA related kinase 2)
- NR1D2 (nuclear receptor subfamily 1 group D member 2)
- NR4A2 (nuclear receptor subfamily 4 group A member 2)
- NRN1 (neuritin 1)
- NUSAP1 (nucleolar and spindle associated protein 1)
- PDZK1 (PDZ domain containing 1)
- PLCB1 (phospholipase C beta 1)
- PLIN1 (perilipin 1)
- PLK1 (polo like kinase 1)
- PLP1 (proteolipid protein 1)
- PNRC1 (proline rich nuclear receptor coactivator 1)
- PRKD1 (protein kinase D1)
- PRUNE2 (prune homolog 2 with BCH domain)
- PSMB8 (proteasome 20S subunit beta 8)
- PTGS2 (prostaglandin-endoperoxide synthase 2)
- PTX3 (pentraxin 3)
- RGCC (regulator of cell cycle)
- RGS2 (regulator of G protein signaling 2)
- RHOB (ras homolog family member B)
- S100A12 (S100 calcium binding protein A12)
- SCGB1D2 (secretoglobin family 1D member 2)
- SCGB2A1 (secretoglobin family 2A member 1)
- SCGB2A2 (secretoglobin family 2A member 2)
- SCNN1A (sodium channel epithelial 1 subunit alpha)
- SH3BGRL (SH3 domain binding glutamate rich protein like)
- SLC38A2 (solute carrier family 38 member 2)
- SMC4 (structural maintenance of chromosomes 4)
- SORL1 (sortilin related receptor 1)
- SPARC (secreted protein acidic and cysteine rich)
- STMN1 (stathmin 1)
- TACSTD2 (tumor associated calcium signal transducer 2)
- TCN1 (transcobalamin 1)
- TECR (trans-2,3-enoyl-CoA reductase)
- TF (transferrin)
- TFF3 (trefoil factor 3)
- TGFBR3 (transforming growth factor beta receptor 3)
- TMEM50A (transmembrane protein 50A)
- TMSB15A (thymosin beta 15A)
- TMT1A (thiol methyltransferase 1A)
- TOP2A (DNA topoisomerase II alpha)
- TPM1 (tropomyosin 1)
- TTK (TTK protein kinase)
- TUBA1A (tubulin alpha 1a)
- TXNIP (thioredoxin interacting protein)
- WDTC1 (WD and tetratricopeptide repeats 1)
- ZBED8 (zinc finger BED-type containing 8)
